# CPC005 HT29 24H-geldanamycin-10.0

Organism: Homo sapiens
Source: Enrichr library LINCS L1000 Chem Pert
Set type: genes differentially expressed after treatment with a drug or compound
Resource: https://clue.io/

Up-regulated or higher (107):
ABHD2, ACO2, ADAMTS7, ADCY3, ADCY9, AK2, ALDH3B1, ALG8, AMOT, ANKRD10, ANXA2P1, ANXA2P2, ARGLU1, ATP2B2, BLNK, BLOC1S1, BMAL1, BMP7, BRD3OS, BTD, CACNA1D, CALCRL, CALU, CAPN10, CASP6,
CAV1, CBLL1, CCDC144A, CCDC25, CCKBR, CCL25, CCNA2, CD40, CDC5L, CEP76, CLN5, CNTN1, COL4A3, CRTAP, CTRB2, CYP1A2, CYP2R1, DICER1, DNAH6, DPT, DST, DYNC1LI2, EBP, EFCAB11, EHD2,
EI24, ENPEP, EPN2, EPS15, ESR1, FBXL6, FBXO24, FGA, FOSL2, FUBP1, FZR1, GALNT1, GLO1, GNAI2, GPER1, GRM1, GTF2H2B, HADH, HESX1, HSP90B1, HSPH1, IDS, IFT81, INPP5D, INTS9,
ITPKA, ITSN1, KDM4A, KIR3DL1, KRT10, KRT4, LARP1, LINC03124, MTHFD2, NHLRC2, NOL3, NRXN2, NTRK1, NVL, OTOF, PHGDH, PKP3, PLS1, POLD4, POLG2, RASGRF1, RIPOR1, SIRT3, SOD2, SPACA9,
SPAG7, SPATA6, TAX1BP1, TIMM44, TRIM13, VIPAS39, ZC3H7B

Down-regulated or lower (147):
- ABCG1 (ATP binding cassette subfamily G member 1)
- ACKR1 (atypical chemokine receptor 1 (Duffy blood group))
- ACTG1 (actin gamma 1)
- AIP (AHR interacting HSP90 co-chaperone)
- AKAP13 (A-kinase anchoring protein 13)
- ALOX12 (arachidonate 12-lipoxygenase, 12S type)
- ALX3 (ALX homeobox 3)
- AMACR (alpha-methylacyl-CoA racemase)
- AMDHD2 (amidohydrolase domain containing 2)
- AMIGO2 (adhesion molecule with Ig like domain 2)
- ANKEF1 (ankyrin repeat and EF-hand domain containing 1)
- ANXA11 (annexin A11)
- APC2 (APC regulator of Wnt signaling pathway 2)
- ARAP3 (ArfGAP with RhoGAP domain, ankyrin repeat and PH domain 3)
- ARF1 (ARF GTPase 1)
- ARID5B (AT-rich interaction domain 5B)
- ARL1 (ARF like GTPase 1)
- ARPC2 (actin related protein 2/3 complex subunit 2)
- ASAP3 (ArfGAP with SH3 domain, ankyrin repeat and PH domain 3)
- ASNS (asparagine synthetase (glutamine-hydrolyzing))
- ASTN1 (astrotactin 1)
- ATP2B1 (ATPase plasma membrane Ca2+ transporting 1)
- ATP6V1D (ATPase H+ transporting V1 subunit D)
- ATRN (attractin)
- BAHCC1 (BAH domain and coiled-coil containing 1)
- BCL6 (BCL6 transcription repressor)
- BHLHE40 (basic helix-loop-helix family member e40)
- BZW1 (basic leucine zipper and W2 domains 1)
- C10orf95 (chromosome 10 open reading frame 95)
- CA4 (carbonic anhydrase 4)
- CABIN1 (calcineurin binding protein 1)
- CARMIL1 (capping protein regulator and myosin 1 linker 1)
- CCDC85C (coiled-coil domain containing 85C)
- CCL5 (C-C motif chemokine ligand 5)
- CCN2 (cellular communication network factor 2)
- CCPG1 (cell cycle progression 1)
- CDK13 (cyclin dependent kinase 13)
- CDX1 (caudal type homeobox 1)
- CEP170 (centrosomal protein 170)
- CHD7 (chromodomain helicase DNA binding protein 7)
- CHMP6 (charged multivesicular body protein 6)
- CHRNA5 (cholinergic receptor nicotinic alpha 5 subunit)
- CHRNG (cholinergic receptor nicotinic gamma subunit)
- CMA1 (chymase 1)
- CNOT4 (CCR4-NOT transcription complex subunit 4)
- COBLL1 (cordon-bleu WH2 repeat protein like 1)
- CORO1A (coronin 1A)
- CPNE6 (copine 6)
- CSH1 (chorionic somatomammotropin hormone 1)
- CTTN (cortactin)
- DDX6 (DEAD-box helicase 6)
- DEPDC5 (DEP domain containing 5, GATOR1 subcomplex subunit)
- DHRS2 (dehydrogenase/reductase 2)
- DHRS9 (dehydrogenase/reductase 9)
- DICER1 (dicer 1, ribonuclease III)
- DNAAF2 (dynein axonemal assembly factor 2)
- DNAI2 (dynein axonemal intermediate chain 2)
- DNAJB12 (DnaJ heat shock protein family (Hsp40) member B12)
- DNAJC12 (DnaJ heat shock protein family (Hsp40) member C12)
- DOC2B (double C2 domain beta)
- DOP1A (DOP1 leucine zipper like protein A)
- DPP6 (dipeptidyl peptidase like 6)
- DSCC1 (DNA replication and sister chromatid cohesion 1)
- EED (embryonic ectoderm development)
- EHBP1 (EH domain binding protein 1)
- EHMT1 (euchromatic histone lysine methyltransferase 1)
- EIF4E2 (eukaryotic translation initiation factor 4E family member 2)
- EPB41L1 (erythrocyte membrane protein band 4.1 like 1)
- EPO (erythropoietin)
- EPS8 (EGFR pathway substrate 8, signaling adaptor)
- FAM149B1 (family with sequence similarity 149 member B1)
- FGF2 (fibroblast growth factor 2)
- FOLH1 (folate hydrolase 1)
- FOLR1 (folate receptor alpha)
- FPGT (fucose-1-phosphate guanylyltransferase)
- FTCD (formimidoyltransferase cyclodeaminase)
- GABPB1 (GA binding protein transcription factor subunit beta 1)
- GABRQ (gamma-aminobutyric acid type A receptor subunit theta)
- GALR1 (galanin receptor 1)
- GART (phosphoribosylglycinamide formyltransferase, phosphoribosylglycinamide synthetase, phosphoribosylaminoimidazole synthetase)
- GIP (gastric inhibitory polypeptide)
- GLP2R (glucagon like peptide 2 receptor)
- GNAS (GNAS complex locus)
- GNL2 (G protein nucleolar 2)
- GPX7 (glutathione peroxidase 7)
- GRAMD4 (GRAM domain containing 4)
- GUCY1A2 (guanylate cyclase 1 soluble subunit alpha 2)
- H2AC6 (H2A clustered histone 6)
- HAND2 (heart and neural crest derivatives expressed 2)
- HCN2 (hyperpolarization activated cyclic nucleotide gated potassium and sodium channel 2)
- HDAC6 (histone deacetylase 6)
- HEBP1 (heme binding protein 1)
- HGFAC (HGF activator)
- HK3 (hexokinase 3)
- HLA-DRA (major histocompatibility complex, class II, DR alpha)
- HLF (HLF transcription factor, PAR bZIP family member)
- HLTF (helicase like transcription factor)
- HS3ST1 (heparan sulfate-glucosamine 3-sulfotransferase 1)
- HUNK (hormonally up-regulated Neu-associated kinase)
- HUS1 (HUS1 checkpoint clamp component)
- IKBKB (inhibitor of nuclear factor kappa B kinase subunit beta)
- IKBKE (inhibitor of nuclear factor kappa B kinase subunit epsilon)
- ITGB3 (integrin subunit beta 3)
- JMJD6 (jumonji domain containing 6, arginine demethylase and lysine hydroxylase)
- KIF14 (kinesin family member 14)
- KYAT3 (kynurenine aminotransferase 3)
- LPGAT1 (lysophosphatidylglycerol acyltransferase 1)
- LSM14A (LSM14A mRNA processing body assembly factor)
- MACF1 (microtubule actin crosslinking factor 1)
- MRPL19 (mitochondrial ribosomal protein L19)
- MSH6 (mutS homolog 6)
- NALF2 (NALCN channel auxiliary factor 2)
- NOS3 (nitric oxide synthase 3)
- NPBWR2 (neuropeptides B and W receptor 2)
- NPRL2 (NPR2 like, GATOR1 complex subunit)
- NRAS (NRAS proto-oncogene, GTPase)
- PAICS (phosphoribosylaminoimidazole carboxylase and phosphoribosylaminoimidazolesuccinocarboxamide synthase)
- PLCB3 (phospholipase C beta 3)
- PLEKHH3 (pleckstrin homology, MyTH4 and FERM domain containing H3)
- PMP22 (peripheral myelin protein 22)
- PNLIPRP2 (pancreatic lipase related protein 2 (gene/pseudogene))
- PRKACA (protein kinase cAMP-activated catalytic subunit alpha)
- PSMG1 (proteasome assembly chaperone 1)
- RAB27A (RAB27A, member RAS oncogene family)
- RAI14 (retinoic acid induced 14)
- RARB (retinoic acid receptor beta)
- RBM15B (RNA binding motif protein 15B)
- RBM6 (RNA binding motif protein 6)
- RFX5 (regulatory factor X5)
- RIGI (RNA sensor RIG-I)
- RNH1 (ribonuclease/angiogenin inhibitor 1)
- RRP8 (ribosomal RNA processing 8)
- SACK1E (scaffolding CK1 anchoring protein E)
- SESN1 (sestrin 1)
- SH3BP5 (SH3 domain binding protein 5)
- SLC37A4 (solute carrier family 37 member 4)
- SMNDC1 (survival motor neuron domain containing 1)
- ST3GAL6 (ST3 beta-galactoside alpha-2,3-sialyltransferase 6)
- TMEM109 (transmembrane protein 109)
- TMEM242 (transmembrane protein 242)
- TNIP1 (TNFAIP3 interacting protein 1)
- UBE3C (ubiquitin protein ligase E3C)
- URI1 (URI1 prefoldin like chaperone)
- YRDC (yrdC N6-threonylcarbamoyltransferase domain containing)
- ZNF862 (zinc finger protein 862)
- ZSCAN18 (zinc finger and SCAN domain containing 18)
- ZSCAN2 (zinc finger and SCAN domain containing 2)
